GSTM4
Homo sapiens, Harmonizome dataset CM4AI KOLF21J CRISPRi Gene Perturbation Atlas

glutathione S-transferase mu 4. Cytosolic and membrane-bound forms of glutathione S-transferase are encoded by two distinct supergene families. At present, eight distinct classes of the soluble cytoplasmic mammalian glutathione S-transferases have been identified: alpha, kappa, mu, omega, pi, sigma, theta and zeta. This gene encodes a glutathione S-transferase that belongs to the mu class. The mu class of enzymes functions in the detoxification of electrophilic compounds, including carcinogens, therapeutic drugs, environmental toxins and products of oxidative stress, by conjugation with glutathione. The genes encoding the mu class of enzymes are organized in a gene cluster on chromosome 1p13.3 and are known to be highly polymorphic. These genetic variations can change an individual's susceptibility to carcinogens and toxins as well as affect the toxicity and efficacy of certain drugs. Diversification of these genes has occurred in regions encoding substrate-binding domains, as well as in tissue expression patterns, to accommodate an increasing number of foreign compounds. Multiple transcript variants, each encoding a distinct protein isoform, have been identified. [provided by RefSeq, Jul 2008] (NCBI Entrez Gene Database, 2948)

Set type: gene perturbation
Association: gene-gene perturbation associations by differential expression of gene A following perturbation of gene B
Measurement: gene expression by RNA-seq

Increased expression (255):
ST18 GSTT2B LKAAEAR1 GPR68 IL17RC RGPD4 PRODH KIF19 GALNT5 SDR16C5 IL1A TSKS RBM11 CA1 FAM186A ADH1A KCNF1 CFAP126 ITGAL SPMIP3 LOC124903372 IL4I1 PRSS57 NCCRP1 GNRHR
PCDHGA11 SGCG SOX14 OR2AG1 LYST C8orf48 TM4SF1 GRXCR2 CASP4 NXPH3 EQTN SLC5A9 ZFP57 HES4 ADGRE1 TXNDC8 TNFRSF6B NOXO1 AADACL4 WNT8B RFX6 MUC20 HBB HBM BFSP2
ACOT12 PRDM12 PTGS1 SHE LGI1 CRX GYPA FLI1 ARSJ FAM221B BIRC3 TRPV5 TTLL8 MAGED4 LGALS4 OR9H1 MLN PDC TMPRSS7 TMPRSS6 WDR64 SRPK3 TTR FCMR SPATA22
GATA4 LTF ASB11 PNLIPRP1 CYP21A2 CCDC197 NFILZ JHY VXN PLAAT2 GK3 CCDC198 CFAP65 GBP4 BGN LTB4R2 ASIC3 TAS1R3 ITK TRIM67 TUBA3E SCPPPQ1 NKX2-5 ELAVL4 FPR2
FAM3D P2RY6 SRL HLX HPR ANXA10 NR1I3 C6 C6orf118 C1QL2 TBX3 SLC9A3 MC1R MIP MYH15 GZMM TFEC C10orf67 STKLD1 PLGLB2 ZNF541 C11orf96 DGCR6 CDHR5 TIGD3
SLC7A9 ADAM2 F2RL3 DRD5 PCDHGA2 LCT DNAH12 SUPT20HL1 PRR15L PDCD1 GBA3 APOH FNDC9 TMEM132E KCNK3 APLNR ERICH4 KCNA6 NUPR1 SHISA8 KCNN4 AOC2 WNT10B ADAM18 TTC24
SMPD1 SLC17A1 ZNF831 GJC2 GOLGA8K HOXA10 RAB6C MSMP PSG3 VWA7 ISL1 CHI3L2 SFRP5 KLK6 OCM BSPH1 VAV1 CTSS CTSF CFP DEFB134 CETP CLCNKA FCAR C10orf90
OIT3 SPACA7 SLC10A5 SPNS3 TGM1 ASCL5 PF4V1 PADI1 TMEM132C TMEM45B TMC8 PATE1 PITX1 TGM7 MEIG1 SPAG8 TMEM215 CYP2C19 LRRC74B POLH HLA-DPA1 TCN1 CA7 WDFY1 C19orf47
TGFB2 CGAS CPEB3 TOR2A RFTN2 CDK11A JADE2 CYLD CACNA1I TP73 CCDC62 KCTD20 TNFSF9 WDR72 NSF MBNL1 MEF2C FLYWCH1 RUSF1 EPDR1 GLDC MSH4 TSTD2 ATF6 NUDT14
MTMR9 CLCN6 BTBD16 SLA MAPDA PLA2G10 AP1G1 SNX10 DPYSL2 OR14A2 GJD3 ABCA2 ATP13A2 TXNDC5 PHYHIP PRDM5 CREB3L2 TMEM255B LTN1 SMARCA1 RRAGA MDH1B CACNA2D3 MIDEAS SRSF3
UBQLN1 MMP15 GAL SMDT1 BRAP

Decreased expression (129):
- KCNAB3 (potassium voltage-gated channel subfamily A regulatory beta subunit 3)
- PPP1R3D (protein phosphatase 1 regulatory subunit 3D)
- HTR1E (5-hydroxytryptamine receptor 1E)
- SHBG (sex hormone binding globulin)
- NKD2 (NKD inhibitor of Wnt signaling pathway 2)
- KCNS1 (potassium voltage-gated channel modifier subfamily S member 1)
- HCRTR2 (hypocretin receptor 2)
- GCOM1 (GCOM1, MYZAP-POLR2M combined locus)
- SCNN1G (sodium channel epithelial 1 subunit gamma)
- SERPINE3 (serpin family E member 3)
- ABTB1 (ankyrin repeat and BTB domain containing 1)
- INHBC (inhibin subunit beta C)
- PGBD4 (piggyBac transposable element derived 4)
- HAS1 (hyaluronan synthase 1)
- PTGER2 (prostaglandin E receptor 2)
- ZNF396 (zinc finger protein 396)
- MMRN2 (multimerin 2)
- FXYD2 (FXYD domain containing ion transport regulator 2)
- PRSS27 (serine protease 27)
- CNDP1 (carnosine dipeptidase 1)
- BMP2 (bone morphogenetic protein 2)
- HEPHL1 (hephaestin like 1)
- LIPT2-AS1 (LIPT2 antisense RNA 1)
- SLC6A12 (solute carrier family 6 member 12)
- MOG (myelin oligodendrocyte glycoprotein)
- RIBC2 (RIB43A domain with coiled-coils 2)
- ABO (ABO, alpha 1-3-N-acetylgalactosaminyltransferase and alpha 1-3-galactosyltransferase)
- IFIT1B (interferon induced protein with tetratricopeptide repeats 1B)
- GOLGA6L7 (golgin A6 family like 7)
- RASA4 (RAS p21 protein activator 4)
- CFAP157 (cilia and flagella associated protein 157)
- DHFR2 (dihydrofolate reductase 2)
- SDCCAG8 (SHH signaling and ciliogenesis regulator SDCCAG8)
- CTSO (cathepsin O)
- LBHD1 (LBH domain containing 1)
- CBX8 (chromobox 8)
- POU2AF1 (POU class 2 homeobox associating factor 1)
- HCK (HCK proto-oncogene, Src family tyrosine kinase)
- MUC16 (mucin 16, cell surface associated)
- LYRM9 (LYR motif containing 9)
- AXDND1 (axonemal dynein light chain domain containing 1)
- HSPB6 (heat shock protein family B (small) member 6)
- UFSP1 (UFM1 specific peptidase 1)
- H1-5 (H1.5 linker histone, cluster member)
- CENPT (centromere protein T)
- INTS4 (integrator complex subunit 4)
- ZNF354A (zinc finger protein 354A)
- FAM50B (family with sequence similarity 50 member B)
- MYO3B (myosin IIIB)
- FAM24B (family with sequence similarity 24 member B)
- LAT (linker for activation of T cells)
- GNPDA2 (glucosamine-6-phosphate deaminase 2)
- PCDH11X (protocadherin 11 X-linked)
- SLC66A2 (solute carrier family 66 member 2)
- CHD7 (chromodomain helicase DNA binding protein 7)
- GPS2 (G protein pathway suppressor 2)
- SDC4 (syndecan 4)
- PDLIM3 (PDZ and LIM domain 3)
- DHTKD1 (dehydrogenase E1 and transketolase domain containing 1)
- OARD1 (O-acyl-ADP-ribose deacylase 1)
- IKBKB (inhibitor of nuclear factor kappa B kinase subunit beta)
- TMEM9 (transmembrane protein 9)
- SAXO1 (stabilizer of axonemal microtubules 1)
- NLGN2 (neuroligin 2)
- CIP2A (cellular inhibitor of PP2A)
- ELF3 (E74 like ETS transcription factor 3)
- OBI1 (ORC ubiquitin ligase 1)
- THSD4 (thrombospondin type 1 domain containing 4)
- SEC14L2 (SEC14 like lipid binding 2)
- MAP3K11 (mitogen-activated protein kinase kinase kinase 11)
- FZD8 (frizzled class receptor 8)
- TUBA1A (tubulin alpha 1a)
- ZNF417 (zinc finger protein 417)
- CORO1A (coronin 1A)
- RASSF6 (Ras association domain family member 6)
- ACD (ACD shelterin complex subunit and telomerase recruitment factor)
- LTBR (lymphotoxin beta receptor)
- HIPK4 (homeodomain interacting protein kinase 4)
- SH3RF2 (SH3 domain containing ring finger 2)
- FRAT1 (FRAT regulator of Wnt signaling pathway 1)
- TMEM127 (transmembrane protein 127)
- TPST1 (tyrosylprotein sulfotransferase 1)
- PALLD (palladin, cytoskeletal associated protein)
- SLIT1 (slit guidance ligand 1)
- ZBTB25 (zinc finger and BTB domain containing 25)
- PSMD3 (proteasome 26S subunit, non-ATPase 3)
- ADISSP (adipose secreted signaling protein)
- CNDP2 (carnosine dipeptidase 2)
- PVALB (parvalbumin)
- PEX13 (peroxisomal biogenesis factor 13)
- SLC51A (solute carrier family 51 member A)
- LARP1B (La ribonucleoprotein 1B)
- SDHAF1 (succinate dehydrogenase complex assembly factor 1)
- SRP54 (signal recognition particle 54)
- PPCS (phosphopantothenoylcysteine synthetase)
- DUSP5 (dual specificity phosphatase 5)
- SCAP (SREBF chaperone)
- INPP5B (inositol polyphosphate-5-phosphatase B)
- MED9 (mediator complex subunit 9)
- LONP1 (lon peptidase 1, mitochondrial)
- SLC35F6 (solute carrier family 35 member F6)
- AP4B1 (adaptor related protein complex 4 subunit beta 1)
- TPD52 (tumor protein D52)
- HIVEP1 (HIVEP zinc finger 1)
- PDE1C (phosphodiesterase 1C)
- TVP23C (trans-golgi network vesicle protein 23 homolog C)
- KLHL14 (kelch like family member 14)
- EPHX2 (epoxide hydrolase 2)
- IL32 (interleukin 32)
- MPZ (myelin protein zero)
- KLHDC8B (kelch domain containing 8B)
- PMM2 (phosphomannomutase 2)
- GAS6 (growth arrest specific 6)
- APLP1 (amyloid beta precursor like protein 1)
- ING5 (inhibitor of growth family member 5)
- EXOSC3 (exosome component 3)
- TIPIN (TIMELESS interacting protein)
- SNX8 (sorting nexin 8)
- CRISPLD2 (cysteine rich secretory protein LCCL domain containing 2)
- GSS (glutathione synthetase)
- SLC37A1 (solute carrier family 37 member 1)
- MASTL (microtubule associated serine/threonine kinase like)
- ZIC2 (Zic family zinc finger 2)
- ZNF397 (zinc finger protein 397)
- UFSP2 (UFM1 specific peptidase 2)
- SELENOF (selenoprotein F)
- NUP210 (nucleoporin 210)
- SLC12A4 (solute carrier family 12 member 4)
- TXK (TXK tyrosine kinase)
